Organism: Homo sapiens
Source: CM4AI KOLF21J CRISPRi Gene Perturbation Atlas, Harmonizome

Up-regulated genes (215):
MAB21L1, GP2, NPPA, SIGLEC1, EPPIN, ZC2HC1B, LILRB3, VPS54, FAM135A, IDO2, MIA, ARHGAP20, UBR7, IL36G, DAPP1, DHODH, SLC39A12, BCAT2, KCNE4, OR10G4, WDR64, GRB7, CELF3, IGFBP4, SH3TC1,
CHIA, PCDHA5, NT5DC4, TMPPE, LRGUK, PNPLA1, CST7, PDILT, CPB1, SAMD5, TBX10, GLT8D2, NDUFS4, TNFSF10, PCDHA2, NOBOX, INTS12, ITGB3, LRRC52, LRRC32, C11orf91, IL2RA, HLA-DRB5, TAS2R19, SLC25A27,
TTC9B, MYO5C, AMH, RFX6, PTPN20, MBOAT1, ADD2, ZNF804A, TSNAXIP1, PTH, MFSD8, ANKRD53, SPEGNB, TXNDC8, MS4A15, SH2D6, SCUBE3, MEPE, GAD1, GALP, GBA3, RTL9, OR2AG1, C19orf18, CLIC5,
ADAMTSL2, TMPRSS12, CHGA, OR10AD1, NIPAL4, TMEM272, RBM44, FAM110B, VTCN1, OR51A7, C10orf67, C13orf46, GGT5, CLCA4, PRR4, ADCK2, CIMIP2B, UPF2, ZNF746, NHLRC4, KCNA2, PPP1R3G, KLHL33, SCIMP, LCN15,
TBC1D28, ALDOC, DIO3, DOK7, BTG2, UCP3, CLMN, ROCK1, SAMM50, DRC7, CFAP276, WNT3A, ISM2, SPINK6, PAX8, OR5V1, CABP4, PEAK3, IZUMO4, MAGED4B, OR52A5, CACNG6, ESX1, BCO1, CARD9,
CXorf58, DUSP1, MAMLD1, DNAJC5B, F2RL3, ERAP2, TOMM5, TP53BP2, TEX29, MGP, PPP1R36, PRAC2, TAS2R42, ABRAXAS1, OR51M1, APOBEC3A, NOTO, AADACL4, RNF224, GGACT, PLA2G1B, FOXD1, CDH6, PEX3, ASCL1,
ASCC3, FBXO39, ARL15, PRB1, KAZALD1, ISL1, POU2AF1, OR52E5, FBXO47, DSG1, ENTHD1, MOS, CGB2, PDE6G, H2BW2, ZNF662, BFSP2, TAOK1, GAS2L2, ICAM2, GPR12, CMTM5, NDUFA5, TMEM275, EED,
PTPRC, CFAP68, MS4A12, FAR2, OR51B5, OR5B2, OTOF, AIPL1, ERCC5, BSPH1, AP3M2, TTC16, PPBP, IKZF5, DMBX1, GPRASP3, TM4SF20, MTUS1, SMIM45, NR4A3, ACTL8, GYPB, TAS2R10, DDX53, DNAI2,
TBX22, DNMT3L, PROP1, GGN, GJA5, KRT3, ACSS2, NOG, LAPTM5, LRG1, NUTM2D, FRMD7, SCRT1, NUP50, SERPINB3

Silenced gene: AIMP1
